# Genes involved in regulation of cardiomyocyte maturation in cardiomyocyte cell line

Organism: Mus musculus
Source: BioGRID ORCS
Library: Murine Transcriptional Regulator Library (Pu, 2021) (CRISPRn, knockout, Cas9)
Format: in vivo, phenotype screen
Genes scored: 2444
Analysis: MaGeCK
Hit criterion: Score.2 (p-Value) < 0.05 OR Score.4 (p-Value) < 0.05
Study: VanDusen NJ (2021), PMID 34290256

Myh7-YFP is being used as a reporter for cardiomyocyte (CM) maturation|Authors used CRISPR/Cas9 AAV9 (CASAAV)-based somatic mutagenesis|Genes with a significant positive score (p<0.05) represent genes whose KO results in enrichment in a Myh7-YFP high population, suggesting that KO of the gene results in decreased CM maturation and the gene normally promotes CM maturation|Genes with a significant negative score (p<0.05) represent genes whose KO results in the depletion in a Myh7-YFP high population, suggesting KO of the gene results in  increased CM maturation and the gene normally inhibits CM maturation

Hits (262):
Rnf40, Thra, Taf3, Zbtb7a, Rnf20, Taf2, Poc1b, Setd6, Nucleolin, Eif3i, Nkx2-5, Cxxc1, Tnp1, Myo5a, Adora1, Mcm3, Mtf2, Smurf2, Cdk5r2, Eid2, Retreg1, Drc8, Yy1, Jpt2, Lmx1b,
Wdr82, Jmjd6, Rbpms, Klf13, Ccnk, Adamtsl3, Cd36, Lrig2, Hax1, B3gat3, Ddx18, Prmt1, Taf1, Hoxb4, Gtf3a, Zfpl1, Maz, Obscn, Abt1, Prkaa1, Mnat1, Scrg1, Myh14, Aurka, Ankrd24,
Atp1a1, Chd2, Mark1, Ikbkb, Eif4a3, Suz12, Cdk12, Glyr1, Dync1i2, Taf8, Matr3, Hnrnpm, Rnf185, Cdk13, Rbbp5, Ogn, Smad6, Ccnh, Ubtf, Ncoa4, Prdm16, Kcnj12, Eif3m, Stk4, Asb16,
Onecut3, Smarcd3, Nfatc3, Ppara, Cnot8, Cyp1a1, Gmeb1, Srek1, Nfkb2, Rad50, Hmmr, Dhx38, Dek, Foxm1, Phf10, Tspan9, Dpysl3, Cbfa2t2, Eif3g, Gata4, Mxi1, Mier3, Zfp672, Picalm, Ascc2,
Nfe2l2, Pdcd6, Ctnnbip1, H1f4, Caskin1, Ankmy2, Trp73, Eomes, Foxa3, Pcbp2, Rbm15, Wnk4, Rbl1, Eloa, Usf1, Apbb2, Tfpt, Katna1, Zfp592, Pkn1, Fem1a, Cnot6l, Zkscan3, Arhgap17, Zkscan6,
Arnt, Atp2a2, Zfp523, Gigyf2, Slc39a14, Sap30bp, Ubr7, Paxip1, Med14, Clk2, Zfx, Rufy1, Trim33, Tcf3, Tmtc1, Pde4a, Jpt1, Pknox1, Barx1, Setdb1, Mef2a, Ppp1r12a, Srek1ip1, Cacna1c, Kcnk9,
Tab2, Eml4, Sfswap, Maf1, Tssk6, Cdk11b, Cttn, Ankfy1, Gtf2h3, Ndufs4, Wdr70, Atad2b, Prmt5, Arpc1a, Ankrd49, Zfp37, Rbm28, Myh7, Hells, Ppp6c, Yap1, Wdr55, Nek1, Snw1, Btaf1,
Aatf, Rabep1, Srrm2, Mdm2, Rnf207, Ncoa3, Naca, Resf1, Melk, Drap1, Rybp, Tardbp, Ncor1, Hmgcs2, Plcb1, Snapc5, Csnk2a2, Ctdp1, Elf4, Elf1, Ubn1, Pds5b, Gtf3c1, Hdac6, Smc3,
Phf21a, Strap, Txlnb, Spty2d1, Wdr26, Ddx3x, Zfp617, Gtf3c5, Snapc1, Cux1, Eif2s3y, Zfp160, Cdc7, Thrap3, Ewsr1, Map2k2, Zfp608, Or9i1b, Zfp40, Mlxip, Zzz3, 1700009N14Rik, Mef2d, Polr1d, Alas1,
Hdac11, Ctnnb1, Kif15, Rnps1, Katnb1, Sim1, Snapc3, Emilin2, Dpf2, Creb3l2, Gpat3, Bmpr1a, Homer2, Esrrg, Toe1, Med8, Copb1, Ncapg2, Fyn, Prkar1a, Cbx1, Mtss1, Pmp22, Psmd11, Cwc22,
Trim55, Msh2, Sp7, Tmem131, Hira, Eya3, S1pr1, Ift74, Bub3, Myt1l, Zfpm2, Atf7

Cells: cardiomyocyte cell line (cardiac muscle cell line)
Setup: Timecourse, 4 Weeks
Phenotype: protein/peptide accumulation
